# LJP007 HCC515 24H-HG-14-10-04-10

Organism: Homo sapiens
Source: Enrichr library LINCS L1000 Chem Pert
Set type: genes differentially expressed after treatment with a drug or compound
Resource: https://clue.io/

Up-regulated or higher (147):
AAMDC ABHD4 ACLY ADD3 ADIPOQ AQP1 ARHGEF3 ATP2B1 ATXN7L3B BAD BIRC3 BSG BZW2 C14orf132 C2CD5 C6orf62 CAMLG CAPN1 CARMIL1 CCN3 CCNG2 CEACAM6 CETN2 CFB CITED2
CLIC3 CPA3 CPD CST1 CST3 CYP51A1 DEPTOR DHCR24 DHCR7 DPP4 EGFL6 EIF2AK1 ELOVL5 ENPP4 ERG28 FADS3 FAM117A FASN FBLN1 FDPS FHL1 FOXO4 GJA1 GLUL GPX3
GPX4 GRN GSTP1 H2AC6 H2BC5 HDAC6 HMG20B HMGCR HMGCS1 HSD17B11 IDI1 INSIG1 IRS2 JUP KCNJ16 KDELR1 KLHL24 LAMP2 LCN2 LTBP3 MAFB MAP1LC3B MARCHF6 ME1 MEIS1
MFAP5 MSMO1 MUC1 MUC16 MYH10 NEAT1 NEU1 NNMT NPC2 NSDHL OPTN OSBPL10 OSMR P4HTM PBXIP1 PCBP2 PDGFD PDZD2 PDZK1IP1 PERP PGAP6 PLD3 PLEC POLD4 PPL
PRSS8 PSENEN PTPRG RIPOR2 ROBO1 RSRP1 S100A14 SAT1 SC5D SCAND1 SCD SCG2 SCNN1A SERF2 SERPINA1 SKAP2 SLC15A2 SLC1A1 SLC34A2 SLC35E2B SLPI SOD2 SPINT1 SQLE STXBP1
SYBU SYNE3 TCTN1 TFE3 TFEC TKT TM7SF2 TMEM135 TMT1A TNFSF10 TPP1 TSC22D3 TXNIP TXNL4B VAT1 WDR45 WDTC1 WFDC2 XBP1 XIST YPEL5 ZNF91

Down-regulated or lower (110):
- ADORA2B (adenosine A2b receptor)
- AGPAT5 (1-acylglycerol-3-phosphate O-acyltransferase 5)
- ALDH1A2 (aldehyde dehydrogenase 1 family member A2)
- ATP10B (ATPase phospholipid transporting 10B (putative))
- BIRC5 (baculoviral IAP repeat containing 5)
- BOP1 (BOP1 ribosomal biogenesis factor)
- CCL2 (C-C motif chemokine ligand 2)
- CCNA2 (cyclin A2)
- CCND1 (cyclin D1)
- CD320 (CD320 molecule)
- CDC45 (cell division cycle 45)
- CEACAM1 (CEA cell adhesion molecule 1)
- CENPU (centromere protein U)
- COL9A3 (collagen type IX alpha 3 chain)
- CSE1L (chromosome segregation 1 like)
- CTNNAL1 (catenin alpha like 1)
- CTPS1 (CTP synthase 1)
- CXCL1 (C-X-C motif chemokine ligand 1)
- CXCL3 (C-X-C motif chemokine ligand 3)
- CXCL8 (C-X-C motif chemokine ligand 8)
- DCT (dopachrome tautomerase)
- DDX21 (DExD-box helicase 21)
- DDX3Y (DEAD-box helicase 3 Y-linked)
- DNASE1L3 (deoxyribonuclease 1L3)
- DTL (denticleless E3 ubiquitin protein ligase adapter)
- DUOX2 (dual oxidase 2)
- DUSP4 (dual specificity phosphatase 4)
- EFEMP1 (EGF-like fibulin extracellular matrix protein 1)
- EPHA2 (EPH receptor A2)
- ETS2 (ETS proto-oncogene 2, transcription factor)
- ETV5 (ETS variant transcription factor 5)
- EZH2 (enhancer of zeste 2 polycomb repressive complex 2 subunit)
- FABP1 (fatty acid binding protein 1)
- FABP5 (fatty acid binding protein 5)
- FCGBP (Fc gamma binding protein)
- FERMT1 (FERM domain containing kindlin 1)
- FGFR2 (fibroblast growth factor receptor 2)
- FOSL1 (FOS like 1, AP-1 transcription factor subunit)
- FXYD6 (FXYD domain containing ion transport regulator 6)
- GATA6 (GATA binding protein 6)
- GEM (GTP binding protein overexpressed in skeletal muscle)
- GINS1 (GINS complex subunit 1)
- GINS2 (GINS complex subunit 2)
- GNG11 (G protein subunit gamma 11)
- HBEGF (heparin binding EGF like growth factor)
- HEPH (hephaestin)
- HLA-DQB1 (major histocompatibility complex, class II, DQ beta 1)
- HMGB2 (high mobility group box 2)
- HSD17B2 (hydroxysteroid 17-beta dehydrogenase 2)
- HSPD1 (heat shock protein family D (Hsp60) member 1)
- IGL (immunoglobulin lambda locus)
- ITGA6 (integrin subunit alpha 6)
- LGALS4 (galectin 4)
- LIF (LIF interleukin 6 family cytokine)
- LIMCH1 (LIM and calponin homology domains 1)
- LOXL2 (lysyl oxidase like 2)
- LUM (lumican)
- MCM5 (minichromosome maintenance complex component 5)
- MMP12 (matrix metallopeptidase 12)
- MYC (MYC proto-oncogene, bHLH transcription factor)
- NCAM1 (neural cell adhesion molecule 1)
- NES (nestin)
- NETO2 (neuropilin and tolloid like 2)
- NFIB (nuclear factor I B)
- NOLC1 (nucleolar and coiled-body phosphoprotein 1)
- NRIP1 (nuclear receptor interacting protein 1)
- NT5E (5'-nucleotidase ecto)
- OLFM4 (olfactomedin 4)
- PBK (PDZ binding kinase)
- PCNA (proliferating cell nuclear antigen)
- PDGFRA (platelet derived growth factor receptor alpha)
- PDSS1 (decaprenyl diphosphate synthase subunit 1)
- PHLDA1 (pleckstrin homology like domain family A member 1)
- PHLDA2 (pleckstrin homology like domain family A member 2)
- PMEPA1 (prostate transmembrane protein, androgen induced 1)
- PMP22 (peripheral myelin protein 22)
- POLE2 (DNA polymerase epsilon 2, accessory subunit)
- PRNP (prion protein (Kanno blood group))
- PROM1 (prominin 1)
- PRSS2 (serine protease 2)
- PRSS3 (serine protease 3)
- PSD3 (pleckstrin and Sec7 domain containing 3)
- PTPRN2 (protein tyrosine phosphatase receptor type N2)
- RFC2 (replication factor C subunit 2)
- RPS4Y1 (ribosomal protein S4 Y-linked 1)
- RPS6KA1 (ribosomal protein S6 kinase A1)
- RXYLT1 (ribitol xylosyltransferase 1)
- SERPINB5 (serpin family B member 5)
- SFRP1 (secreted frizzled related protein 1)
- SHB (SH2 domain containing adaptor protein B)
- SLC16A3 (solute carrier family 16 member 3)
- SLC24A3 (solute carrier family 24 member 3)
- SLC25A15 (solute carrier family 25 member 15)
- SLC35F2 (solute carrier family 35 member F2)
- SOX9 (SRY-box transcription factor 9)
- SPRY2 (sprouty RTK signaling antagonist 2)
- SRGN (serglycin)
- SRM (spermidine synthase)
- STEAP3 (STEAP3 metalloreductase)
- SYNCRIP (synaptotagmin binding cytoplasmic RNA interacting protein)
- TFF3 (trefoil factor 3)
- TGFBI (transforming growth factor beta induced)
- TM4SF1 (transmembrane 4 L six family member 1)
- TRIP13 (thyroid hormone receptor interactor 13)
- TSPAN8 (tetraspanin 8)
- TYMS (thymidylate synthetase)
- USP1 (ubiquitin specific peptidase 1)
- WWTR1 (WW domain containing transcription regulator 1)
- YRDC (yrdC N6-threonylcarbamoyltransferase domain containing)
- ZWINT (ZW10 interacting kinetochore protein)
